Ex-Vivo Expansion Requires Coordination GSE110968 1
Homo sapiens, Enrichr library RNAseq Automatic GEO Signatures Human

Study: GSE110968
Set type: genes differentially expressed between conditions of a GEO RNA-seq study

Up-regulated or higher (250):
C9orf43, CTSF, BAIAP3, CTD-2192J16.17, NFKBIZ, IGHV6-1, PLCB1, ZBTB46, SLC8A3, PRDM16, FAM117A, KLF9, SPMIP7, NRP2, APOL3, SH3D19, EGFEM1P, NFKBIA, LILRA3, EPPK1, RIT1, SPRY1, GAS7, TPPP3, BMP6,
ZNF185, G0S2, MAL, RAPGEF3, ROBO4, SIK1, AQP9, GBP4, KLF2, SYTL3, BCL6B, FRMD4B, DLGAP2, IGFBP3, GJC2, LRRC70, TNFAIP3, HLA-E, CAV1, LIMCH1, GBP2, PLSCR4, SDE2, AF011889.5, EPSTI1,
COL3A1, NR4A3, RTP5, FOXO1, LRCOL1, DENND5A, COL5A1, MAFB, LILRB3, EBF4, JMY, PLCB4, YPEL3, VPREB1, EREG, TSC22D3, ANO2, TREM1, HBP1, MAFF, ARHGAP20, BSPRY, NSUN7, CRHBP, PPP1R15A,
RAMP2, FAT4, AMOTL2, RAG1, MYCT1, OVGP1, FOSB, PCSK5, CCDC187, CH507-42P11.8, IGLC3, RHOB, ABCA13, COL4A1, FGD5, SLC25A27, PLA1A, KCNA3, TMEM184A, CDC42EP5, ZNF394, ACR, RELB, PELI1, RGS3,
CYTIP, JUNB, MEIS1, ISG20, CREBRF, SIDT1, TP53INP1, SETBP1, DUSP1, MTMR10, ANK3, CCNL1, YPEL5, CSRNP1, SPON1, IGHV3-33, RAMP3, LHX3, RGS2, MDK, SPOCK2, CXCL2, RNF122, MMP28, RHOH,
PBXIP1, CRIP2, ADORA2A, IGF2, LILRB2, GABARAPL1, PNRC1, TMOD2, LCN6, DDIT3, RASA4, FOXF1, COL4A2, OTUD1, CD38, ID3, BTG1, AVP, PCDHGB3, RP5-1187M17.10, WNT8A, ZNF331, NR4A1, ERG, IL24,
HES4, PDE4B, SGIP1, NR2F2, TCP11L2, SOX17, GZMM, ZNF709, JUN, SEPTIN5, RP11-15P13.1, KLF10, MYO7B, KLF7, WDR49, TRPM5, TFPI2, BACH2, BIRC3, IGKV4-1, AREG, CLK1, PIK3IP1, TRBV12-3, SCML4,
RND3, AFAP1L2, ZBTB8A, TAMALIN, CALN1, VCAM1, SOCS3, THBS1, ACP5, PYGM, LY6G6C, RNF103, DENND6B, IRF1, MAP3K8, NEU4, MME, TNNT3, HECA, ATF3, PDCD1, DCHS1, KLHL24, SLC23A1, PRKCH,
BMP2, UBE2H, C17orf107, PRDX3P1, FCMR, RSPO3, NPTX2, SDK2, SLCO5A1, NR4A2, PDE1A, VIP, ST3GAL1, JAK3, FXYD6, PANX2, ABTB3, TCIM, CCDC175, KLHL14, PBX1, TSPYL2, GAB2, FBXW4P1, ARSI,
APLNR, IGKC, TTLL6, FUT5, CTD-2647E9.1, PDE2A, SCN3A, NFKB2, CLEC14A, SHROOM4, FOSL2, ZAP70, CTNNA3, SPTBN2, CHST15, PER1, ARAP2, CXCL10, ELAVL4, HLA-F, MEOX2, HOXA5, CCDC85A, MXD4, HIVEP2

Down-regulated or lower (250):
AARS1, ABI3, ACAD9, ACSS2, ADORA2B, AHRR, ALAS1, ANLN, ARHGAP11A, ARHGEF39, ASF1B, ASPM, ATAD5, AURKB, BDH1, BIRC5, BLM, BRCA1, BRCA2, BRI3BP, BRIP1, BUB1, BUB1B, C9orf40, CAMK1,
CASP8AP2, CBS, CCNA2, CCNF, CD276, CD33, CDC20, CDC25B, CDC25C, CDCA2, CDCA3, CDCA5, CDCA8, CDT1, CENPE, CENPF, CENPI, CENPK, CENPM, CENPO, CEP250, CEP55, CHAF1A, CHD5, CHST2,
CIP2A, CIT, CKAP2L, CKAP5, CLC, CLN6, CLSPN, COLGALT2, CORO1A, COTL1, CPAP, CTTNBP2, DHCR24, DHCR7, DIAPH3, DNAJC5, DTYMK, DUSP7, E2F2, E2F7, E2F8, ECT2, ELOVL6, ESCO2, ESPL1,
EXO1, FADS2, FAM107B, FAM171A1, FANCA, FANCB, FANCD2, FANCI, FASN, FBN2, FBXO43, FDPS, FIRRM, FOXM1, GEN1, GFI1, GINS1, GPAT3, GPR68, GPT2, GTSE1, H2AX, H3C13, H3C14, H3C15,
H3C3, H3C4, H3C8, HASPIN, HBD, HDC, HES6, HJURP, HMGCS1, IL17RA, IL9R, INCENP, INSIG1, IQGAP3, ITGA2B, JPH1, KCNH2, KCTD5, KIF11, KIF14, KIF15, KIF18B, KIF20B, KIF22, KIF23,
KIF2C, KIF4A, KIFBP, KIFC1, KLF1, KNL1, LAT, LIG1, LINC03040, LMNB1, LRP3, LRP8, LSS, MAT2A, MCM10, MCM8, MELK, MFSD2A, MGAT3, MKI67, MVD, MVK, MXD3, MYBL2, NCAPD2,
NCAPD3, NCAPG, NCAPG2, NCAPH, NCOA5, NCR3LG1, NEIL3, NEMP1, NFATC4, NIBAN2, NOM1, NT5DC2, NUF2, P2RY2, PASK, PCK2, PCYT2, PGP, PHGDH, PKMYT1, PLK1, PLOD1, POC1A, POLA2, POLD1,
POLQ, PRG2, PRR11, PSRC1, PXK, RAD54L, RBL1, RECQL4, RFLNB, RP11-872D17.8, RRM2, RRS1, RUMY1, RUMY2, RUMY4, SACK1D, SAPCD2, SCD, SGO1, SGO2, SHCBP1, SHMT1, SIGMAR1, SKA1, SLC1A4,
SLC1A5, SLC20A1, SLC25A19, SLC26A6, SLC36A1, SLC39A11, SLC43A3, SLC6A9, SLC7A11, SLC7A5, SLCO4C1, SMC4, SPAG5, SPC24, SPC25, SPHK2, SQLE, ST3GAL4, STAB1, STIL, SUV39H1, TCF19, TEDC1, TEDC2, TESC,
TFDP1, TICRR, TIMELESS, TIMP3, TK1, TMEM273, TONSL, TOP2A, TOP3A, TOR4A, TPX2, TRAIP, TROAP, TRPM2, TUBB4B, UBE2C, UBE2S, UHRF1, UTP14C, UTP3, WDR62, ZNF175, ZNF511-PRAP1, ZNF730, ZWINT
